# HSPA12B

Organism: Homo sapiens
Source: CM4AI KOLF21J CRISPRi Gene Perturbation Atlas, Harmonizome

Up-regulated genes (232):
PSORS1C1, HP, FOXG1, CCDC27, EXTL1, MYT1, BTNL3, KCNA6, DIRAS3, ACCSL, FBXL13, IP6K3, NCOA5, AMHR2, GREM1, HIGD2B, HORMAD1, DCN, TTC22, CLDN2, DAO, CSTL1, GLRA3, OR52N5, NCAPG2,
GNB5, STK26, ASTL, MAIP1, C1RL, HTD2, RIIAD1, TRPM8, CGRRF1, TMEM244, THUMPD2, C6orf58, SPMAP1, PCDHAC2, SPMIP10, ATXN2, NRSN1, TMEM236, ROPN1B, TMPPE, EMC10, TMDD1, EDN3, TIMD4, GPR62,
TBC1D31, NPAS4, EDAR, ITGB2, TDRD9, CYTH4, SLC38A3, CTXND2, PITX2, ZFC3H1, HES7, ITGB4, C3orf80, PTK6, ANXA2R, CREB3L1, SLC26A3, CERKL, CCDC181, GPR22, HK3, SERPINB6, ELL2, GJA3, RAB2A,
IFT25, OTP, ATF5, PARVG, CACNA1F, VCX3B, H4C12, IL26, TRIM55, STING1, AQP7, POU1F1, SEPTIN6, CX3CR1, DGAT2, CDX2, PNLIPRP1, RSPO3, DCLK2, CSNK2A2IP, CYBB, ZNF615, NPC1L1, DUOXA1, CSRP3,
TREM2, MESP1, CHRNB3, NOD2, KRTAP10-2, PIGP, CLEC4G, TMEM235, KRT17, FAM180A, PGCKA1, EGR3, CD274, SNAI2, EBI3, COXFA4, TGFBR3, MAEL, ELOVL3, MTA3, PON1, SIGLEC7, TMEM114, ROM1, PROB1,
KLF5, LRRIQ4, MAP3K19, RNF11, IGSF6, GCC2, TBPL2, APOBEC3C, DZIP1L, THAP8, KLHL41, CFAP141, NXPE2, NRROS, CCL25, BOLA2, SSR3, MS4A4A, MT4, RAD21L1, GOLGA8T, SAA4, MAGEB1, IL33, OR10G3,
PDCD1, IL6, ZER1, DDAH1, KCNJ1, CYLC1, CD27, SLC35G2, RBP3, C1orf105, EGLN2, GPM6B, MINAR1, PRDM12, EPHA2, SMIM9, SEPTIN5, ALDOB, GNAT1, AIPL1, THEM5, NGB, TSHZ1, CCN6, OR2D3,
KIF3A, ABRA, PEPD, C10orf53, HAPLN2, RSPO1, ZNF473, TSEN15, EXOSC10, FADS6, ZNF843, TMEM71, DNAAF6, NGLY1, AGMO, OPALIN, LOC124903372, OR14A2, LMX1A, ELSPBP1, MYCT1, SLC6A17, NDP, CLEC14A, LMOD3,
SPTSSA, MRC2, CENPC, RIMBP2, FMR1NB, CIROP, MS4A4E, BHMT2, GGA3, HHATL, PEX5L, SDR16C5, DLX4, DEFB1, PRR15L, OR2AT4, CAPNS1, COX6A2, GYS2, SLC25A52, FAM216B, MTFMT, ADGB, RIT2, C9orf152,
MYH13, PRR23A, ANKRD61, RELT, MDC1, TBR1, FIBIN
